Genes Up-Regulated In HD Markers In hNSCs GSE34201
Mus musculus, Enrichr library HDSigDB Mouse 2021

Study: GSE34201
Set type: gene signatures collected for Huntington's disease research
Resource: https://www.hdinhd.org/

Genes (125):
- Acsl4 (acyl-CoA synthetase long-chain family member 4)
- Ak4 (adenylate kinase 4)
- Alg13 (asparagine-linked glycosylation 13)
- Arl9 (ADP-ribosylation factor-like 9)
- Ass1 (argininosuccinate synthetase 1)
- Aste1 (asteroid homolog 1)
- B3galnt1 (UDP-GalNAc:betaGlcNAc beta 1,3-galactosaminyltransferase, polypeptide 1)
- Bex1 (brain expressed X-linked 1)
- Bex3 (brain expressed X-linked 3)
- Cacng6 (calcium channel, voltage-dependent, gamma subunit 6)
- Cavin3 (caveolae associated 3)
- Cited4 (Cbp/p300-interacting transactivator, with Glu/Asp-rich carboxy-terminal domain, 4)
- Cldnd2 (claudin domain containing 2)
- Clic6 (chloride intracellular channel 6)
- Col1a1 (collagen, type I, alpha 1)
- Col1a2 (collagen, type I, alpha 2)
- Col22a1 (collagen, type XXII, alpha 1)
- Comt (catechol-O-methyltransferase)
- Cpne8 (copine VIII)
- Crabp1 (cellular retinoic acid binding protein I)
- Cyp1b1 (cytochrome P450, family 1, subfamily b, polypeptide 1)
- Cyp26a1 (cytochrome P450, family 26, subfamily a, polypeptide 1)
- Cyp26b1 (cytochrome P450, family 26, subfamily b, polypeptide 1)
- Cyp2e1 (cytochrome P450, family 2, subfamily e, polypeptide 1)
- Dnase1l1 (deoxyribonuclease 1-like 1)
- Dynlt3 (dynein light chain Tctex-type 3)
- Eef1g (eukaryotic translation elongation factor 1 gamma)
- Efemp2 (epidermal growth factor-containing fibulin-like extracellular matrix protein 2)
- Emid1 (EMI domain containing 1)
- Ephb1 (Eph receptor B1)
- Esd (esterase D/formylglutathione hydrolase)
- F2rl1 (F2R like trypsin receptor 1)
- F2rl2 (coagulation factor II thrombin receptor like 2)
- Fam110d (family with sequence similarity 110, member D)
- Fbll1 (fibrillarin-like 1)
- Fbxo17 (F-box protein 17)
- Fbxo32 (F-box protein 32)
- Fgf13 (fibroblast growth factor 13)
- Fhl1 (four and a half LIM domains 1)
- Foxn4 (forkhead box N4)
- Foxred2 (FAD-dependent oxidoreductase domain containing 2)
- Fsip1 (fibrous sheath-interacting protein 1)
- Fxyd5 (FXYD domain-containing ion transport regulator 5)
- Fzd6 (frizzled class receptor 6)
- Fzd7 (frizzled class receptor 7)
- Gca (grancalcin)
- Gemin8 (gem nuclear organelle associated protein 8)
- Gpc3 (glypican 3)
- Gpm6b (glycoprotein m6b)
- Gpx7 (glutathione peroxidase 7)
- Gstm2 (glutathione S-transferase, mu 2)
- Gstm7 (glutathione S-transferase, mu 7)
- Hey2 (hairy/enhancer-of-split related with YRPW motif 2)
- Hoxa2 (homeobox A2)
- Hoxb7 (homeobox B7)
- Igbp1 (immunoglobulin (CD79A) binding protein 1)
- Il13ra1 (interleukin 13 receptor, alpha 1)
- Jph4 (junctophilin 4)
- Kcng1 (potassium voltage-gated channel, subfamily G, member 1)
- Kndc1 (kinase non-catalytic C-lobe domain (KIND) containing 1)
- Lmtk3 (lemur tyrosine kinase 3)
- Lxn (latexin)
- Map6 (microtubule-associated protein 6)
- Me3 (malic enzyme 3, NADP(+)-dependent, mitochondrial)
- Med14 (mediator complex subunit 14)
- Mgmt (O-6-methylguanine-DNA methyltransferase)
- Mid1ip1 (Mid1 interacting protein 1 (gastrulation specific G12-like (zebrafish)))
- Mri1 (methylthioribose-1-phosphate isomerase 1)
- Ndrg4 (N-myc downstream regulated gene 4)
- Ngef (neuronal guanine nucleotide exchange factor)
- Nhs (NHS actin remodeling regulator)
- Nrarp (Notch-regulated ankyrin repeat protein)
- Nrxn2 (neurexin II)
- Nudt10 (nudix hydrolase 10)
- Peli2 (pellino 2)
- Pja1 (praja ring finger ubiquitin ligase 1)
- Plp1 (proteolipid protein (myelin) 1)
- Pnck (pregnancy upregulated non-ubiquitously expressed CaM kinase)
- Pnkd (paroxysmal nonkinesiogenic dyskinesia)
- Ppp1r14c (protein phosphatase 1, regulatory inhibitor subunit 14C)
- Prune2 (prune homolog 2)
- Qdpr (quinoid dihydropteridine reductase)
- Rab11fip1 (RAB11 family interacting protein 1 (class I))
- Rab33a (RAB33A, member RAS oncogene family)
- Rab38 (RAB38, member RAS oncogene family)
- Rab3c (RAB3C, member RAS oncogene family)
- Radx (RPA1 related single stranded DNA binding protein, X-linked)
- Rap2c (RAP2C, member of RAS oncogene family)
- Rgs16 (regulator of G-protein signaling 16)
- Rin2 (Ras and Rab interactor 2)
- Rnd2 (Rho family GTPase 2)
- Rpl17 (ribosomal protein L17)
- Rps4x (ribosomal protein S4, X-linked)
- S100a11 (S100 calcium binding protein A11)
- S100a4 (S100 calcium binding protein A4)
- Sat1 (spermidine/spermine N1-acetyl transferase 1)
- Sez6l2 (seizure related 6 homolog like 2)
- Sh3kbp1 (SH3-domain kinase binding protein 1)
- Slc16a14 (solute carrier family 16 (monocarboxylic acid transporters), member 14)
- Slc16a2 (solute carrier family 16 (monocarboxylic acid transporters), member 2)
- Slc2a12 (solute carrier family 2 (facilitated glucose transporter), member 12)
- Slc7a3 (solute carrier family 7 (cationic amino acid transporter, y+ system), member 3)
- Snu13 (SNU13 homolog, small nuclear ribonucleoprotein (U4/U6.U5))
- Spatc1l (spermatogenesis and centriole associated 1 like)
- Stk26 (serine/threonine kinase 26)
- Syt17 (synaptotagmin XVII)
- Tap1 (transporter 1, ATP-binding cassette, sub-family B (MDR/TAP))
- Tceal8 (transcription elongation factor A (SII)-like 8)
- Tceal9 (transcription elongation factor A like 9)
- Th (tyrosine hydroxylase)
- Thnsl2 (threonine synthase-like 2 (bacterial))
- Tmem158 (transmembrane protein 158)
- Tmlhe (trimethyllysine hydroxylase, epsilon)
- Trappc2b (trafficking protein particle complex 2B)
- Trim6 (tripartite motif-containing 6)
- Tsc22d1 (TSC22 domain family, member 1)
- Tsc22d3 (TSC22 domain family, member 3)
- Tshz3 (teashirt zinc finger family member 3)
- Tspo (translocator protein)
- Ttc32 (tetratricopeptide repeat domain 32)
- Wdr44 (WD repeat domain 44)
- Wnt3a (WNT family member 3A)
- Wnt7a (WNT family member 7A)
- Zcchc12 (zinc finger, CCHC domain containing 12)
- Zfand2a (zinc finger, AN1-type domain 2A)
